Gyf Cd2Bp2 Crucial Podocyte GSE53538 1
Mus musculus, Enrichr library RNAseq Automatic GEO Signatures Mouse

Study: GSE53538
Set type: genes differentially expressed between conditions of a GEO RNA-seq study

Up-regulated or higher (250):
Bcl3, Scamp5, R3hdm4, Ctsk, Vmn2r-ps54, Col1a2, Trp63, Mpv17, Prpf8, Tmed3, Pold4, Ptpdc1, Apobr, Tnfsfm13, Sucnr1, Trappc1, Ephx1, Hid1, Tyrobp, Cybb, Cxxc5, Serpinb6b, P2ry6, Rab3d, BC034090,
Mvp, Il6st, F13a1, Renbp, Elovl6, Wnt8b, Ssu72, Ccr2, Gm5763, Lsr, Lamc2, Crtam, Adgre4, Lst1, Fndc5, Rcor2, Akr1b8, Pla2g7, Sox4, Piwil2, Celsr2, Dynlt5, Hps1, Ddr1, Map1a,
Tnfrsf13b, Traf1, Cpne4, Ifit1bl1, Tnfsf15, Mmp27, Trpm5, Mark1, Acot7, Gsdmd, Phactr1, Ces2c, Tssc4, Plekhg1, Cyba, Rhox4b, Hck, Mbp, Svep1, Slc6a19, Ifngr2, Nfkb2, Fam180a, Psd4, Sh3pxd2b,
Crygn, Hpx, Fxyd6, Mettl16, Ptgds, Ccdc146, Cyp4v3, Enpp5, Scamp2, Ifitm6, Slc8a3, Cdk6, Fgf11, Spi1, Ctsh, Foxs1, C1rl, Yif1a, Pex11g, Luzp2, Rras, Slc22a12, Plekha6, Skida1, Psd,
Adamts14, B3gnt9, Smndc1, Dcaf12l2, Lrrc8b, Cd82, Cd300lb, Gm16425, Npnt, Ces2f, Mycbpap, Relb, Nfkbie, Kctd11, Cimip5, Stx11, Cdc16, Ccbe1, Lamtor1, Egln3, Aipl1, Rnase6, Cd247, Kalrn, Rhbdf2,
Chi3l1, BB114814, Nfkbia, Cpne7, Ablim3, Twsg1, Prss35, Cyp1b1, Insyn1, Sugct, Il18, Chgb, Styxl2, Musk, Ctss, Abcb8, Alox12b, Col27a1, Mill2, Hpse, Dgat2, Fgfr1, Gnpda1, Irf5, Rfx5,
Evc2, Frem1, Pou3f1, Gabrb1, Glis2, Arhgdib, Pax8, Gprc5c, Il20ra, Stac2, Cdr2l, Trp53, Mmp11, Rgs9, Adamts8, Sdsl, Tmem248, Kif19a, Blk, Aloxe3, Tbc1d9, R3hdml, Socs2, Fbln7, Kazn,
Gatd3a, Endov, Rnd1, Tnfaip2, Vcam1, Abcc1, Myo5b, Cdcp3, Fuca1, Sorcs1, Fhod3, Spon1, Colgalt2, Antxr2, Chpf, Gm15931, Tfe3, Slc34a1, Tnip1, Icam1, Rnf5, Gabra4, Cd180, Slc11a2, Bglap3,
Irf4, Tnfaip3, Plod2, Bank1, Tlr2, Saxo5, Stx6, Pam16, Olfm1, Acsl5, Gfra1, Pamr1, Ank1, Slc66a3, Fcer1g, Tmem98, Tspan32, Myo7b, Rhbdl3, Slpi, Lgals3, Prm1, Timp2, Pkp2, Dele1,
Cacna2d4, Plek, Lyz2, Smim7, Snrnp200, Nupr1, Dlx4, Uck1, Dnase1, BC026585, Meox1, Usp20, Pigp, Bok, IL1F9, Acsl4, Timp1, Krt222, Amph, Sack1h, Alk, Cd83, Tshb, Dennd2d, C1ra

Down-regulated or lower (250):
Dlg5, Nphs1, Cd200, Aebp1, Sec14l1, Arl4a, Snrk, Arrdc3, Coro2a, Msl1, Lrrc1, Tet3, Lims1, Txnip, Gm15459, Ikbkb, Atg101, Htr2b, Dennd5b, Filip1l, Epc1, Smco3, Zfp451, Dedd2, Acot1,
Tle1, Xtbd1, Crkl, Sos2, Mrps25, Nfib, P3h2, Chd7, Zmym1, Rb1cc1, Sdc1, Irf2bp2, Luzp1, Niban2, Mast4, Myzap, Rassf8, Gja3, Epn2, H4c8, Lifr, Fxr1, Pde3a, Elmo2, Smarca2,
H2bc6, Acot2, Mis12, BC068281, Prdm2, Trp53bp2, Cgnl1, Pakap, Flrt2, Sgms1, Gm4631, Gem, H2ac25, Jcad, Ccdc117, Phka2, Acaa2, Atg2b, Rapgef5, Rbm12, Dlk2, Fam167b, Arrb1, St3gal5, Tmc7,
Clmn, Septin11, Cers6, GM28046, Kat6a, Adgrf5, Ctdspl, Dpp4, Chordc1, Rbms2, Cdr2, Clec1a, Btbd7, Ackr3, Ptpn14, Vegfa, Ppp1r13b, Amot, Daam2, Ptges3, Bdp1, Slc26a7, Pigc, Slc30a10, Myl7,
Nrep, Tesk2, Tollip, Dnajb4, Cd2bp2, Nsd1, Krt7, Ccdc71l, Dsp, Ints8, Clec9a, Gm43595, Prkar2a, Tsc22d1, S1pr1, Cct4, Ubfd1, Golm1, Tjp1, Cdc42ep4, Rnf169, Fas, Tjap1, Asxl3, Clip1,
Cep350, Hsph1, Cxcl12, Vwa3a, Rprd2, Ankrd26, Ensa, Tnfrsf25, Itm2b, St6galnac3, Tmem18, Tchh, Abr, Cyp26a1, Tet1, Pcf11, Cacna2d2, Psd3, Dnajb1, Lman2l, Wdfy3, Etl4, Fzd5, Foxd2, Hspa8,
Cdk5rap2, Tshz2, Zdbf2, Dnaja1, Cep83, Nostrin, Ntrk3, Per1, H3c14, Ccdc3, Zfp521, Insr, Eml4, Arl4d, Foxc1, Lnx2, Irs2, Enc1, Afap1l1, Umps, Slc5a3, Fryl, Mafk, Itpripl2, Arhgef10,
Mcl1, Btnl9, Plat, Naa16, Tead4, Cep128, Hspa1b, Dnase1l1, Tsc22d3, Map3k20, Trib1, Taf15, Ston1, Col4a5, Zfp882, Rhox4d, Sult1a1, Hspb1, Tenm3, Pnma8b, Zbtb8a, Adcy1, Ccdc6, Rps6ka3, RP23-9C19.1,
Fgfbp1, Zfp366, Eya1, Pxdc1, Wif1, Klf6, Cacybp, Slc10a6, Mdn1, Mtcl1, Sptlc2, Hspa1a, Rmnd5a, Notch2, Rassf2, Nbl1, Slco2a1, Fam120c, Syt4, Camsap2, Prx, Fbxl20, Ifitm1, Ccar1, Spen,
Sh2d3c, Spry1, Crk, Rbms3, Lpl, 1700025G04Rik, Shisa3, Ube2ql1, Palld, Zhx3, Kcng2, Amotl2, Siah2, Rras2, Phf3, Cd38, Gprc5b, Postn, Hus1, Rit1, Stk26, Map4k3, Dlc1, Pja1, Hsp90aa1
